Organism: Homo sapiens
Source: Harmonizome dataset LINCS L1000 CMAP Signatures of Differentially Expressed Genes for Small Molecules
Set type: small molecule perturbation
Association: gene-small molecule associations by differential expression of gene following small molecule perturbation
Measurement: gene expression by L1000 assay

Increased expression (25):
1060P11.3, FAM3C, ERBB3, TSC22D3, SELENOP, CFD, ALB, DCN, TGFBI, DEPP1, MGP, TMT1A, VAV3, TXNIP, IGFBP2, FZD1, BCL6, SAT1, BID, ESR1, APOD, TCF4, PDCD4, PALMD, BLNK

Decreased expression (21):
- MAT2A (methionine adenosyltransferase 2A)
- TPBG (trophoblast glycoprotein)
- BASP1 (brain abundant membrane attached signal protein 1)
- FOSL1 (FOS like 1, AP-1 transcription factor subunit)
- DUSP4 (dual specificity phosphatase 4)
- GBP1 (guanylate binding protein 1)
- JMJD6 (jumonji domain containing 6, arginine demethylase and lysine hydroxylase)
- KRT14 (keratin 14)
- EFNB2 (ephrin B2)
- CD24 (CD24 molecule)
- DNAJB1 (DnaJ heat shock protein family (Hsp40) member B1)
- KRT17 (keratin 17)
- CTSZ (cathepsin Z)
- KRT6B (keratin 6B)
- SFN (stratifin)
- SPP1 (secreted phosphoprotein 1)
- BEX1 (brain expressed X-linked 1)
- DMBT1 (deleted in malignant brain tumors 1)
- AMD1 (adenosylmethionine decarboxylase 1)
- S100A7 (S100 calcium binding protein A7)
- HBEGF (heparin binding EGF like growth factor)

Set: BRD-K58772419_AZD-6482_BT20_3_h_3.33_um
